Organism: Homo sapiens
Source: Harmonizome dataset Carcinogenome Chemical Perturbation Carcinogenicity Signatures
Set type: small molecule perturbation
Association: gene-small molecule perturbation associations by differential expression of gene following small molecule perturbation
Measurement: gene expression by L1000 assay

Increased expression (33):
- SLC37A4 (solute carrier family 37 member 4)
- CARMIL1 (capping protein regulator and myosin 1 linker 1)
- KDM5D (lysine demethylase 5D)
- SPAG4 (sperm associated antigen 4)
- EIF1AY (eukaryotic translation initiation factor 1A Y-linked)
- CNRIP1 (cannabinoid receptor interacting protein 1)
- AXIN1 (axin 1)
- DDX3Y (DEAD-box helicase 3 Y-linked)
- WIF1 (Wnt inhibitory factor 1)
- TSPAN6 (tetraspanin 6)
- PRKAG2 (protein kinase AMP-activated non-catalytic subunit gamma 2)
- USP9Y (ubiquitin specific peptidase 9 Y-linked)
- NCAN (neurocan)
- ZNF587B (zinc finger protein 587B)
- TCFL5 (transcription factor like 5)
- ZNF587 (zinc finger protein 587)
- HNRNPF (heterogeneous nuclear ribonucleoprotein F)
- UTY (ubiquitously transcribed tetratricopeptide repeat containing, Y-linked)
- CDK7 (cyclin dependent kinase 7)
- CDK20 (cyclin dependent kinase 20)
- RALA (RAS like proto-oncogene A)
- RFX5 (regulatory factor X5)
- PARN (poly(A)-specific ribonuclease)
- GNA15 (G protein subunit alpha 15)
- KRT6A (keratin 6A)
- ZNF134 (zinc finger protein 134)
- ADCY7 (adenylate cyclase 7)
- EVL (Enah/Vasp-like)
- ZFY (zinc finger protein Y-linked)
- RHCG (Rh family C glycoprotein)
- CCL2 (C-C motif chemokine ligand 2)
- CRNN (cornulin)
- DHRS7B (dehydrogenase/reductase 7B)

Decreased expression (41):
IFRD2, AKR7A2, C2CD5, TMEM115, KIF20A, APEH, STUB1, AKR7A3, TUSC2, HSPA1A, COTL1, KDM5C, CYB561D2, CYCS, ACY1, INTS11, VILL, ANTKMT, NR2F6, CAPN15, NCLN, ROBO1, RRP9, ABHD14A, MPC2,
ACAA1, CD44, GMIP, SFMBT1, MARCHF3, SRMS, RPS6KB2, JMJD4, TFF2, GATB, MAGI1, GARS1, TRMT1L, MATK, TSR3, HIF1A

Set: CRCGN015_MCF10A.TP53.M_24H:O04
UnTrt perturbation at 24 h in MCF10A.TP53.M (Carcinogenome)
